Gene set: Trametinib_NCI-H2347
Species: Homo sapiens
Database: Harmonizome dataset Tahoe Therapeutics Tahoe 100M Perturbation Atlas
Description: Trametinib perturbation in NCI-H2347 cell line (Tahoe Therapeutics)
Set type: drug perturbation
Association: gene-drug perturbation associations by differential expression of gene following drug perturbation
Measurement: gene expression by RNA-seq

Increased expression (100):
FN1, PTMA, ELF3, PABPC1, HNRNPH1, MYH9, NPM1, PARP14, RHOBTB3, HMGB2, MYOF, PELI1, SYNE2, MGST1, CFB, ARHGAP42, EEF2, DSCAM, TXNIP, CD47, ATP1B1, RNF213, EDIL3, CALR, FHIT,
FAM13A, LYN, SOD2, HNRNPU, ADAR, MAL2, RUNX1, NEBL, HIF1A, NAMPT, PCDH7, DSPP, TUFT1, MBNL2, ALCAM, SOX4, WSB1, TNFAIP2, COBL, SAMD12, HNRNPA1, FBXO32, PCLO, FOXN3, PARD3,
TMEM131L, PTP4A2, NR3C1, STEAP4, CREB3L2, UBC, GPD2, ZBTB10, TNIP1, MUC1, RAD51B, CTNND1, RAD21, AOPEP, SMYD3, ELF2, PHLDB2, B2M, ANKRD13A, SREK1, IL6ST, MATR3, MDM2, HNRNPDL, HERC5,
JAK1, TFG, AHNAK2, UBR5, GALNT2, ERO1A, TENT5A, IFIH1, OGA, PHF3, TBC1D5, EIF2AK2, NUMA1, CSDE1, RNF145, DDX60, SWAP70, NR1D2, NCOA7, GOLGA4, DNAJC5, FCHSD2, MBNL1, ARHGEF12, FXR1

Decreased expression (100):
- ITGA2 (integrin subunit alpha 2)
- GRB10 (growth factor receptor bound protein 10)
- SAMD4A (sterile alpha motif domain containing 4A)
- DCBLD2 (discoidin, CUB and LCCL domain containing 2)
- POTEF (POTE ankyrin domain family member F)
- HSP90B1 (heat shock protein 90 beta family member 1)
- HSP90AA1 (heat shock protein 90 alpha family class A member 1)
- MBOAT2 (membrane bound glycerophospholipid O-acyltransferase 2)
- ACTG1 (actin gamma 1)
- ASPH (aspartate beta-hydroxylase)
- RCOR1 (REST corepressor 1)
- IGFBP3 (insulin like growth factor binding protein 3)
- HMGA1 (high mobility group AT-hook 1)
- ELL2 (elongation factor for RNA polymerase II 2)
- CCND1 (cyclin D1)
- EFNA5 (ephrin A5)
- TOP1 (DNA topoisomerase I)
- ZSWIM6 (zinc finger SWIM-type containing 6)
- HSPA5 (heat shock protein family A (Hsp70) member 5)
- DTNA (dystrobrevin alpha)
- ABTB2 (ankyrin repeat and BTB domain containing 2)
- TMSB10 (thymosin beta 10)
- EGR1 (early growth response 1)
- GAPDH (glyceraldehyde-3-phosphate dehydrogenase)
- RALGPS2 (Ral GEF with PH domain and SH3 binding motif 2)
- YWHAZ (tyrosine 3-monooxygenase/tryptophan 5-monooxygenase activation protein zeta)
- FAM3C (FAM3 metabolism regulating signaling molecule C)
- SH3KBP1 (SH3 domain containing kinase binding protein 1)
- GBE1 (1,4-alpha-glucan branching enzyme 1)
- RAB7A (RAB7A, member RAS oncogene family)
- LMO7 (LIM domain 7)
- PPARD (peroxisome proliferator activated receptor delta)
- BLZF1 (basic leucine zipper nuclear factor 1)
- AKAP13 (A-kinase anchoring protein 13)
- INPP4B (inositol polyphosphate-4-phosphatase type II B)
- IGF2BP2 (insulin like growth factor 2 mRNA binding protein 2)
- SMURF1 (SMAD specific E3 ubiquitin protein ligase 1)
- LAMC2 (laminin subunit gamma 2)
- TEAD1 (TEA domain transcription factor 1)
- PTK2 (protein tyrosine kinase 2)
- CDCP1 (CUB domain containing protein 1)
- RAI14 (retinoic acid induced 14)
- FAM107B (family with sequence similarity 107 member B)
- SMAD3 (SMAD family member 3)
- ERRFI1 (ERBB receptor feedback inhibitor 1)
- ABL2 (ABL proto-oncogene 2, non-receptor tyrosine kinase)
- DUSP6 (dual specificity phosphatase 6)
- ITCH (itchy E3 ubiquitin protein ligase)
- TMEM165 (transmembrane protein 165)
- MCTP2 (multiple C2 and transmembrane domain containing 2)
- PHLDA1 (pleckstrin homology like domain family A member 1)
- PAG1 (phosphoprotein membrane anchor with glycosphingolipid microdomains 1)
- TANC2 (tetratricopeptide repeat, ankyrin repeat and coiled-coil containing 2)
- LAMB3 (laminin subunit beta 3)
- LIMCH1 (LIM and calponin homology domains 1)
- UBA6 (ubiquitin like modifier activating enzyme 6)
- SEC31A (SEC31 homolog A, COPII component)
- SPRED2 (sprouty related EVH1 domain containing 2)
- RABGEF1 (RAB guanine nucleotide exchange factor 1)
- FTL (ferritin light chain)
- MAP1B (microtubule associated protein 1B)
- RICTOR (RPTOR independent companion of MTOR complex 2)
- MICAL3 (microtubule associated monooxygenase, calponin and LIM domain containing 3)
- F3 (coagulation factor III, tissue factor)
- PRKCA (protein kinase C alpha)
- RASA2 (RAS p21 protein activator 2)
- CTNNB1 (catenin beta 1)
- ARF4 (ARF GTPase 4)
- ANTXR2 (ANTXR cell adhesion molecule 2)
- BASP1 (brain abundant membrane attached signal protein 1)
- NF1 (neurofibromin 1)
- TMSB4X (thymosin beta 4 X-linked)
- EZR (ezrin)
- AGO2 (argonaute RISC catalytic component 2)
- MYO5B (myosin VB)
- PTPN12 (protein tyrosine phosphatase non-receptor type 12)
- UBE2H (ubiquitin conjugating enzyme E2 H)
- MAP3K9 (mitogen-activated protein kinase kinase kinase 9)
- NUFIP2 (nuclear FMR1 interacting protein 2)
- MCL1 (MCL1 apoptosis regulator, BCL2 family member)
- SEMA3A (semaphorin 3A)
- F11R (F11 receptor)
- S100A10 (S100 calcium binding protein A10)
- ZFAND3 (zinc finger AN1-type containing 3)
- SERPINB1 (serpin family B member 1)
- CSTB (cystatin B)
- MYO1E (myosin IE)
- FNDC3B (fibronectin type III domain containing 3B)
- MSI2 (musashi RNA binding protein 2)
- RPL35A (ribosomal protein L35a)
- ARIH1 (ariadne RBR E3 ubiquitin protein ligase 1)
- BAIAP2L1 (BAR/IMD domain containing adaptor protein 2 like 1)
- FOSL1 (FOS like 1, AP-1 transcription factor subunit)
- SLTM (SAFB like transcription modulator)
- UPP1 (uridine phosphorylase 1)
- VGLL3 (vestigial like family member 3)
- SPSB1 (splA/ryanodine receptor domain and SOCS box containing 1)
- GOLGB1 (golgin B1)
- LHFPL2 (LHFPL tetraspan subfamily member 2)
- CD44 (CD44 molecule (IN blood group))
